Organism: Homo sapiens
Source: Enrichr library MCF7 Perturbations from GEO
Set type: genes differentially expressed in MCF7 cells after a perturbation
Resource: http://www.ncbi.nlm.nih.gov/geo/

Up-regulated or higher (467):
ABRACL, ACAT2, ACTL6A, ADRM1, AHSA1, AKR1C2, ALYREF, AMZ2, ANP32A, AP1S1, AP2M1, AP2S1, AP3S1, APEX1, ARF4, ARF5, ARMCX6, ARPC1B, ARPC2, ARPC3, ARPC5L, ARPP19, ASS1, ATP5F1B, ATP5MC1,
ATP5MC3, ATP5ME, ATP5MF, ATP5MJ, ATP5MK, ATP5PF, ATP6AP1, ATP6V0C, ATP6V1E1, ATP6V1F, AURKAIP1, BAG3, BCAP31, BCAS2, BCAS3, BEX3, BLOC1S2, BLVRB, BOD1, BRK1, BTBD6, C12orf57, C12orf75, C19orf53, C1QBP,
CAPNS1, CAPZB, CBX1, CBX4, CCNB1, CCND1, CCT3, CCT7, CDC123, CDC26, CDIPT, CDK2AP1, CDK4, CDKN1B, CEBPB, CENPW, CETN2, CHCHD1, CHCHD2, CHCHD3, CHMP2A, CHMP5, CIAO2A, CKS1B, CLDN3,
CLDN7, CLIC1, CLIC3, CMC1, CNIH1, COPS3, COPS5, COPS6, COX5B, COX6B1, COX7A2L, COX8A, COXFA4, CRIP2, CSK, CSNK2B, CYC1, DAP3, DBF4, DCPH1, DCTPP1, DCXR, DDOST, DDX27, DDX39A,
DIABLO, DKK1, DLD, DNAJA1, DNAJB11, DPH3, DPM1, DYNLL1, EAPP, EBAG9, EBPL, ECHS1, EDF1, EEF1A2, EEF1B2, EGR3, EID1, EIF1AX, EIF3I, EIF3K, EIF3M, EIF4A3, EIF5A, ELOB, ELOC,
EMC4, EMC6, EMG1, ENOPH1, EOLA2, ERH, ERP29, ETFA, EXOSC8, FBL, FBP1, FIS1, FTL, GABARAP, GCSHP5, GET1, GHITM, GINS1, GLO1, GNB2, GNG10, GNG5, GPI, GPX4, GRB2,
GSTO1, GTF3C6, GTPBP4, H2AJ, H2BC12, HAX1, HDGF, HK1, HLA-A, HLA-C, HMGB3, HMGN3, HNRNPA2B1, HNRNPC, HNRNPR, HSCB, HSD17B10, HSPA1A, HSPA1B, HSPB1, HSPE1, ID1, ID2, ID3, IER3,
IFITM2, IFITM3, ILF2, ISCU, ISG15, ISOC1, ITGAE, JTB, KIAA1191, KPNA2, KRT10, LAMTOR1, LAMTOR5, LAP3, LAPTM4B, LDHA, LGALS1, LMNB1, LOC728825, LSM5, LTAP1, MAD2L1, MAGED1, MAL2, MAPK6,
MDH2, MICU2, MIF, MITD1, MLF2, MMADHC, MORF4, MORF4L1, MRPL10, MRPL11, MRPL15, MRPL22, MRPL27, MRPL28, MRPL3, MRPL36, MRPL49, MRPL50, MRPL53, MRPL9, MRPS10, MRPS23, MRPS24, MRPS28, MSRB1,
MT-CO3, MTCH1, MTCH2, MTPN, MTX1, MZT2A, MZT2B, NAA20, NAA38, NAA50, NACA4P, NARS1, NAXE, NDUFA1, NDUFA12, NDUFA13, NDUFA3, NDUFB1, NDUFB10, NDUFB11, NDUFB9, NDUFC1, NDUFC2, NDUFS3, NDUFV2,
NEDD8, NME1, NME4, NOL11, NOP58, NPTN, NRAS, NTAQ1, NUCLEOLIN, NUTF2, OAZ1, ODC1, ORC6, ORMDL2, OST4, OSTC, OTUD6B, OXA1L, PARK7, PBK, PCMT1, PCP4, PDCD10, PDZD11, PEBP1,
PEDS1, PFDN5, PFN1, PFN2, PGAM1, PHB1, PHB2, PHLDA2, PKIB, PLOD3, POLR2E, POLR2G, POLR2H, POLR2I, POLR2J, POMP, POP7, PPA1, PPIB, PPIF, PPIL3, PPP1CA, PPP4C, PRDX1, PRDX5,
PRELID1, PRMT1, PRPF3, PRR13, PSMA1, PSMA4, PSMA6, PSMB3, PSMB5, PSMB6, PSMB7, PSMC1, PSMC3, PSMC4, PSMC5, PSMC6, PSMD10, PSMD12, PSMD14, PSMD2, PSMD8, PSME2, PSMG1, PTMAP5, PUF60,
RAB25, RAB5IF, RAD21, RAD51AP1, RAN, RBBP7, RBX1, RHOC, RHPN2, RLN2, RNASEK, RNF11, RNF114, RNPS1, RPA3, RPL19, RPL36, RPL36AL, RPN1, RPP40, RPS14P3, RPS8, RRAGA, RSL24D1, RUSC1,
S100A11, SCP2, SEC11A, SEC13, SEC61B, SEC61G, SELENOF, SELENOS, SEM1, SEMA4C, SERPINH1, SETP4, SF3B1, SF3B5, SF3B6, SH3BGRL3, SKA2, SLC25A1, SLC25A39, SLC25A6, SLC35A1, SLC35B1, SLC39A4, SMG1P5, SMIM26,
SNHG6, SNHG8, SNRNP25, SNRNP27, SNRPA1, SNRPB, SNRPB2, SNRPC, SNRPD1, SNRPD2, SNRPD3, SNX3, SOD1, SPCS1, SPCS2P4, SRP14, SRP19, SRSF11, SRSF9, SSB, SSR2, SSR4, STOML2, STRAP, STUB1,
SUCLA2, SUMO1, SUPT4H1, SYAP1, SYNGR2, TAF11, TAF7, TAGLN2, TALDO1, TATDN1, TBCB, TCEAL1, TCEAL3, TCEAL4, THOC3, TIMCC, TMBIM6, TMEM126A, TMEM135, TMEM138, TMEM141, TMEM147, TMEM14B, TMEM14C, TMEM167A,
TMEM203, TMEM258, TMEM9, TOMM5, TOMM6, TOMM7, TOP2B, TPD52L1, TPD52L2, TPI1, TRAPPC3, TRMT112, TSEN34, TUBB6, TUBD1, TVP23B, TXN, UBA2, UBE2A, UBE2C, UBE2E3, UBE2M, UBE2S, UBQLN1, UNC50,
UQCR10, UQCRC2, UQCRFS1, UQCRH, UQCRQ, USP32P2, UTP3, VAMP7, VKORC1, WDR83OS, XBP1, XPOT, XRCC6, YME1L1, YWHAQ, ZFYVE21, ZNG1A

Down-regulated or lower (133):
- ACTB (actin beta)
- ACTG1 (actin gamma 1)
- AGR2 (anterior gradient 2, protein disulphide isomerase family member)
- ARL6IP1 (ARL6 interacting reticulophagy regulator 1)
- BAMBI (BMP and activin membrane bound inhibitor)
- BRIP1 (BRCA1 interacting DNA helicase 1)
- BRMS1 (BRMS1 transcriptional repressor and anoikis regulator)
- CA2 (carbonic anhydrase 2)
- CALM2 (calmodulin 2)
- CD24 (CD24 molecule)
- CDK1 (cyclin dependent kinase 1)
- CLTC (clathrin heavy chain)
- CLU (clusterin)
- COX6C (cytochrome c oxidase subunit 6C)
- COX7A2 (cytochrome c oxidase subunit 7A2)
- CTSH (cathepsin H)
- DCAF6 (DDB1 and CUL4 associated factor 6)
- DDX5 (DEAD-box helicase 5)
- DSP (desmoplakin)
- DUT (deoxyuridine triphosphatase)
- EEF1A1 (eukaryotic translation elongation factor 1 alpha 1)
- EEF1A1P9 (eukaryotic translation elongation factor 1 alpha 1 pseudogene 9)
- FAU (FAU ubiquitin like and ribosomal protein S30 fusion)
- GAPDH (glyceraldehyde-3-phosphate dehydrogenase)
- GGCT (gamma-glutamylcyclotransferase)
- GLA (galactosidase alpha)
- GPD1L (glycerol-3-phosphate dehydrogenase 1 like)
- H2AZ1 (H2A.Z variant histone 1)
- H3-3B (H3.3 histone B)
- H3P6 (H3 histone pseudogene 6)
- H4C3 (H4 clustered histone 3)
- HEXB (hexosaminidase subunit beta)
- HMGB1 (high mobility group box 1)
- HMGN1 (high mobility group nucleosome binding domain 1)
- HMGN2 (high mobility group nucleosomal binding domain 2)
- HNRNPA1 (heterogeneous nuclear ribonucleoprotein A1)
- HNRNPA1P10 (heterogeneous nuclear ribonucleoprotein A1 pseudogene 10)
- HNRNPAB (heterogeneous nuclear ribonucleoprotein A/B)
- HSP90AA1 (heat shock protein 90 alpha family class A member 1)
- HUWE1 (HECT, UBA and WWE domain containing E3 ubiquitin protein ligase 1)
- IRAK1 (interleukin 1 receptor associated kinase 1)
- KRT18 (keratin 18)
- KRT19 (keratin 19)
- LGALS3 (galectin 3)
- LINC00052 (long independently transcribed non-coding RNA 52)
- LPCAT1 (lysophosphatidylcholine acyltransferase 1)
- LXN (latexin)
- MFSD1 (major facilitator superfamily domain containing 1)
- MLPH (melanophilin)
- MT-ATP6 (mitochondrially encoded ATP synthase 6)
- MT-CO1 (mitochondrially encoded cytochrome c oxidase I)
- MT-CO2 (mitochondrially encoded cytochrome c oxidase II)
- MT-ND2 (mitochondrially encoded NADH dehydrogenase 2)
- MT-ND3 (mitochondrially encoded NADH dehydrogenase 3)
- MT-ND4 (mitochondrially encoded NADH dehydrogenase 4)
- MT2A (metallothionein 2A)
- MYL12B (myosin light chain 12B)
- MYL6 (myosin light chain 6)
- MYO5C (myosin VC)
- NBPF10 (NBPF member 10)
- NPM1 (nucleophosmin 1)
- PABPC1 (poly(A) binding protein cytoplasmic 1)
- PABPC3 (poly(A) binding protein cytoplasmic 3)
- PSMD6 (proteasome 26S subunit, non-ATPase 6)
- PTMA (prothymosin alpha)
- PTTG1IP (PTTG1 interacting protein)
- RPL10A (ribosomal protein L10a)
- RPL12 (ribosomal protein L12)
- RPL13A (ribosomal protein L13a)
- RPL13AP6 (ribosomal protein L13a pseudogene 6)
- RPL15 (ribosomal protein L15)
- RPL21 (ribosomal protein L21)
- RPL23A (ribosomal protein L23a)
- RPL24 (ribosomal protein L24)
- RPL27 (ribosomal protein L27)
- RPL3 (ribosomal protein L3)
- RPL30 (ribosomal protein L30)
- RPL32 (ribosomal protein L32)
- RPL34 (ribosomal protein L34)
- RPL35 (ribosomal protein L35)
- RPL36A (ribosomal protein L36a)
- RPL37A (ribosomal protein L37a)
- RPL39 (ribosomal protein L39)
- RPL41 (ribosomal protein L41)
- RPL7A (ribosomal protein L7a)
- RPL8 (ribosomal protein L8)
- RPL9 (ribosomal protein L9)
- RPLP0 (ribosomal protein lateral stalk subunit P0)
- RPLP0P6 (ribosomal protein lateral stalk subunit P0 pseudogene 6)
- RPLP1 (ribosomal protein lateral stalk subunit P1)
- RPS11 (ribosomal protein S11)
- RPS12 (ribosomal protein S12)
- RPS14 (ribosomal protein S14)
- RPS15 (ribosomal protein S15)
- RPS15A (ribosomal protein S15a)
- RPS16 (ribosomal protein S16)
- RPS17 (ribosomal protein S17)
- RPS18 (ribosomal protein S18)
- RPS19 (ribosomal protein S19)
- RPS2 (ribosomal protein S2)
- RPS20 (ribosomal protein S20)
- RPS21 (ribosomal protein S21)
- RPS23 (ribosomal protein S23)
- RPS24 (ribosomal protein S24)
- RPS27 (ribosomal protein S27)
- RPS29 (ribosomal protein S29)
- RPS3A (ribosomal protein S3A)
- RPS4X (ribosomal protein S4 X-linked)
- RPS5 (ribosomal protein S5)
- RPS6 (ribosomal protein S6)
- RPS7 (ribosomal protein S7)
- RPSA (ribosomal protein SA)
- RRM2 (ribonucleotide reductase regulatory subunit M2)
- S100A10 (S100 calcium binding protein A10)
- S100A13 (S100 calcium binding protein A13)
- SERPINA3 (serpin family A member 3)
- SLC25A5 (solute carrier family 25 member 5)
- SLC38A2 (solute carrier family 38 member 2)
- SLC39A6 (solute carrier family 39 member 6)
- SLC6A14 (solute carrier family 6 member 14)
- TFF1 (trefoil factor 1)
- TMSB10 (thymosin beta 10)
- TMSB4X (thymosin beta 4 X-linked)
- TPT1 (tumor protein, translationally-controlled 1)
- TSPAN13 (tetraspanin 13)
- TUBA1A (tubulin alpha 1a)
- TUBA1B (tubulin alpha 1b)
- TUBA1C (tubulin alpha 1c)
- TUBB (tubulin beta class I)
- TXNDC5 (thioredoxin domain containing 5)
- UBC (ubiquitin C)
- UHRF1 (ubiquitin like with PHD and ring finger domains 1)
- YWHAZ (tyrosine 3-monooxygenase/tryptophan 5-monooxygenase activation protein zeta)

Set: transfection with siRNA targeting metastasis suppressor BRMS1 GSE53668 mcf7:269
Study: GSE53668
